Organism: Homo sapiens
Source: CM4AI KOLF21J CRISPRi Gene Perturbation Atlas, Harmonizome

Up-regulated genes (212):
RUFY4, CTSF, GNG11, C1orf105, AOC1, SPINK4, PLET1, CTDSPL, EFHB, HORMAD1, SERPINB8, PMS2, APBB1IP, OR11A1, FBXO33, CCDC7, TAS2R10, HYLS1, C1QL2, C16orf78, POR, PHLDA1, CHRFAM7A, RBM20, NOP56,
PLD5, SRGN, LAMP3, RAB37, C3orf80, FGD2, C9orf152, WWP1, LIN52, PROP1, ITGBL1, PCDHGA12, BTBD18, LRRC19, ZBTB38, TCHH, SPATA31H1, MTCH1, ALDH8A1, CPZ, SGO2, GALP, SSX3, ZNF589, SIX6,
SH3GL3, SPDEF, CIDEC, ACACB, LPO, ZNF561, TMED2, SMIM38, EPN3, NEFM, ARL4A, TGFB1I1, SAMTOR, NCF1, CD177, LY6K, WFDC10A, FKBP1A, PHGR1, CSF3, CPN2, TBX15, PRSS54, ELAVL4, FAM177B,
KRT17, CDC123, LRRC14B, ZNF660, TRA2A, PTGIR, TBC1D3B, LENG8, LYPD1, ANGPTL6, TMCO4, PIKFYVE, GLMN, LAPTM5, UBA7, KCNA5, MSX1, ZPLD1, VWA3B, HNRNPUL2, PRKACB, KCTD2, OR52P1, IL22RA1, KLLN,
ACSM5, TREX2, AKR1C4, MACROD2, TBX1, SDR9C7, TNFSF15, SLC26A9, MRPL27, PARP14, SHISA3, NLRP10, BRD4, PLA1A, TMPRSS11F, OTOP2, SRP72, FOXE1, ODAD1, FAIM, SDSL, C9orf43, PCDHGA8, ANKRD63, WFDC13,
ANKRD18A, PLA2G3, BPIFC, SCNN1B, CABCOCO1, MESP1, HTR6, MROH2B, ARMC12, CXCL1, HTRA4, CNR2, ADRB1, CTAGE1, ESRP2, GUCY2D, DLX4, ZBED6, C11orf16, OPCML, MAP3K10, ZNF510, PCDHGB2, ARHGAP20, CDNF,
CETP, F5, VCPKMT, SEC22A, GPRC6A, PDS5B, TLR5, NALF1, SETSIP, LDB3, ARHGEF28, PRSS57, TTC9B, FNDC11, ALPK1, RBBP8NL, CRTAP, RHCG, RRP36, NLRP8, CCDC178, VAPB, ABCA12, NAGA, LHFPL7,
ZFAND4, TADA1, LBX2, GABRE, GLYAT, FMOD, MEIS2, CLDN14, SQOR, LGALS8, H1-6, STYXL2, SMLR1, NXPH3, MUCL3, NMRK2, PCDHGA4, CYP2C18, MYOM3, FAM90A26, ORM2, EIF2D, APMAP, TNFRSF9, CSF1R,
ZNF396, GATA6, CCNJL, IGFL3, BNIP5, RSPH10B, CCL5, CLEC18C, VSIG10L2, DNAJB13, PIGZ, BIRC3

Silenced gene: TULP2
